CPC018 ASC 24H-rottlerin ncgc00025228-11-10.0
Homo sapiens, Enrichr library LINCS L1000 Chem Pert

Set type: genes differentially expressed after treatment with a drug or compound
Resource: https://clue.io/

Up-regulated or higher (63):
ADCY7, ADSL, AKR1C2, APEH, ASRGL1, C5, CACNA1D, CBLL1, CCL25, CCP110, CDADC1, CDH3, CEP104, CNKSR1, COCH, CORIN, DNMT3L, DTL, ENPP1, FBXO9, GHR, GRM8, GUF1, IAPP, INF2,
ING1, ITGA4, KAZN, KCNQ1, KDM4A, KIF18B, LEPROTL1, LHCGR, LHX3, MAP2K2, MAP3K7, MEIS3P1, MT1G, MTMR7, MVB12B, NBR1, NCR3, NEMP1, NR4A2, NRIP3, NSUN6, NTRK2, OGFRL1, OXA1L, PID1,
PLCE1, PPFIBP2, PPIA, SLC27A3, SMC1A, STIMATE, SYTL2, TM9SF1, TPI1, TUBB6, VCAM1, VEGFA, WSB1

Down-regulated or lower (80):
ABCF3, ADAM3A, ADAMTS2, ADAMTS7, AMIGO2, APBB2, APRT, ARL3, ASAP3, ATP6V0E1, ATP9A, ATXN7L1, BBS10, BCL6, BHLHE40, BLCAP, C2, CACNA1C, CACNB1, CAPNS1, CCL5, CDV3, CENPC, CENPS, CHD7,
CHL1, CHRNG, CLSTN1, CNOT4, COL4A1, COPZ2, CORO1A, CPS1, CTAG2, CTNNA1, CXCR3, DEPDC5, DNPH1, DPY19L2P2, DRAP1, DSP, EFCAB11, EFNA4, EIF4E2, ELF4, ELK4, EML3, EPAS1, EPHB1, ESRRA,
EXOSC2, FAM120A, FAM13A, FN3K, FPR2, GATA3, GPR88, HFE, ICAM3, KNOP1, KRIT1, LAMP5, LINC00574, MAPKBP1, NALF2, NRSN2, NRTN, NUP133, POP4, PRKACA, PTPN6, RAB27A, RAI14, RECK, RNMT,
RPL39L, SH3BP5, SPDL1, TCERG1, ZMYM2
